Organism: Mus musculus
Source: Enrichr library Microbe Perturbations from GEO
Set type: genes differentially expressed after infection
Resource: http://www.ncbi.nlm.nih.gov/geo/

Up-regulated or higher (359):
5033418A18Rik, Pml, Gm7609, Pus3, Ifi211, A830091E24, Ifi209, Smchd1, Xdh, Ccnl1, Gbp6, A730059M13Rik, Xpnpep3, Znfx1, Gm20559, Socs1, Ifit2, Cd300lf, Oasl2, Tlr7, Tut4, 5830407E08Rik, Naa15, Zfp365, Bst2,
Mx1, Uba7, H2-T24, Ptges3, D3Ertd740e, 5830436I19RIK, Pkib, Ago2, Inpp4b, Gypc, D19Ertd409e, Ackr3, Parp11, Daxx, Gpr171, Tespa1, Stat2, Trim34a, Hk2, 9530029O12Rik, Trim21, Ccrl2, Chac2, D130062J21Rik, Irf1,
AI451458, 1600014C10Rik, Smc1a, Idi1, Csprs, Haspin, AI607873, Gbp3, Cd69, Ifi202b, Mbd3, Mlkl, Setdb2, Pus7, Abcb1a, GM2397, Gm5817, Sap30, Tomm40, Isyna1, Rtp4, Ifi213, Herc6, Ap2s1, Hes1,
Zcchc18, Trim30a, D2Ertd93e, 2310050P20Rik, D930050J11, Cep57, Pno1, Rnf216, Adar, C77673, 6030422H21Rik, A630072M18Rik, Rsl24d1, Asb13, Sidt1, Zfp800, Ifitm3, Usp25, Ankle2, Gbp2b, Pmepa1, Phip, Cxcr5, Smg7, Pakap,
Hcls1, Irgm1, H2-T22, Naa25, Nceh1, Oas1a, Zbp1, Dll1, Dctd, D230040J21Rik, Usp18, 2310001H17Rik, 9430034N14Rik, Cd86, Gbp7, Rnps1, Lpar6, Nlrc5, Sp100, Heg1, 6330407A03Rik, Plac8, Gbp10, Tent4a, Tcf4,
1110038B12Rik, 9930017N22Rik, Tpst1, Etnk1, Zc3h13, Slfn5, LOC100505088, Nmral1, Ifi203, Hectd1, Mreg, Gvin1, Gm11772, 9630023C09Rik, A130012E19Rik, Slc25a22, A430108E01RIK, Irf7, Eppk1, Nmi, Parp12, 5830407P18Rik, Cnot6l, Gns, Cd2ap,
Psme2, Bcl2, Hck, Ube2l6, Ifit1, Vars1, Hsp90ab1, Zcchc2, Mx2, Psmb9, LOC664787, Ms4a6d, D10Ertd709e, B930025B16Rik, Larp1, 4632427E13Rik, Ubr4, Tnfsf10, Rasgef1b, Ankrd49, Esf1, Gnl3, D130084N16Rik, Pi4kb, Iigp1,
Dhx58, Rigi, Irs2, Pnpt1, D5Wsu152e, Gbp2, B230214N19Rik, Lpxn, Ehd3, Mndal, A130001G05Rik, Ly6a, Ccnd2, Baz1a, Ifit3, LOC552906, Resf1, Slfn1, Il12rb1, Nampt, Trafd1, Lcor, AU014972, Tcof1, Slfn9,
AW011738, A530088E08Rik, Vmn2r84, Mycbp2, Cd274, Cxcl10, Ifi27l2a, Oas2, Oas3, Tlr3, Lgals9, Myc, Hsh2d, Dtx3l, Lgals3bp, Ppp6r1, Hap1, B230214O09Rik, Serpina3g, 5830411K21RIK, Gm2590, Slfn8, Tor1aip2, Irf9, LOC552902,
Calhm6, Rnf213, St6galnac4, LOC100503146, Ifi44, Gbp8, Parp14, Isg20, Lap3, Parp10, Ifi205, E330018D03RIK, Slc28a2, Hba-a2, Vcpip1, Thrap3, Phf11d, Igtp, Parp9, Cybb, Cmpk2, Msn, Rsad2, Gm9706, Trim30d,
Agrn, Gapdh, Pgd, Gm19816, Cep15, C630016I17Rik, Cactin, D9Ertd306e, Ccdc25, Samhd1, D230019N24Rik, Rbm39, 5830456J23Rik, Chd7, Carmil1, 4930518I15Rik, Rasa4, Srm, Erh, Hmgn3, Ifi47, Rfc3, Ranbp1, Slfn2, LOC100505062,
Gm8096, Mcoln3, C79607, D5Ertd798e, 6430537I21Rik, Nrp, Tgtp1, 2310066F23Rik, Ifi35, A130071D04Rik, Mpeg1, Tgif1, Eif5a, H2-Q8, Aida, LOC640746, Sfxn2, Ogfr, D030002E05Rik, Epsti1, Eif2ak2, Prmt5, Lyn, B930053N05Rik, 8030494B02RIK,
Evi2a, Oasl1, Rilpl1, Trim14, Treml6, Hook2, Nop58, Xrn2, Inpp1, Gtf3a, Ddx60, AW555355, Vps54, Ddx24, Kars1, Tor3a, Mybbp1a, Xaf1, Nit2, LOC100503923, BC023969, Rundc3b, Isg15, Casp4, Tdrd7,
Ifih1, Ppm1k, Tmem184b, Ifi44l, Tasl2, 5330406M23Rik, Cox18, C130034I24Rik, AU015263, Svbp, Pgls, Zup1, Ifi204, Mad2l2, Mitd1, Scand1, Oas1b, Sgcb, Dnajc15, Stip1, Bbx, Phxr4, Irgm2, Stat1, Nt5c3,
Ifit1bl1, Ppp5c, Pld3, Gm20274, Samd9l, Ppa1, Cgas, 2310035P21Rik, Ankfy1

Down-regulated or lower (241):
Atp10d, Hnrnph3, Trip6, H2bc4, Aicda, Ddb2, Cst3, Cpm, Pafah1b3, Dusp1, Cdca8, Serinc5, Polg2, Manba, Usf3, Cd7, Rasl11b, Kctd12, Cd200, Smco4, Bbs9, Dusp4, Slc35d2, Unc5cl, Pltp,
Gucd1, Ighg, Itgb7, Pfn2, Emc2, Eaf2, Lifr, Zfp326, Lrrc8b, 4933426B08Rik, Zfp775, Mrps34, Vim, Runx2, Klhdc1, Ptgr1, Hmces, Gimap3, Cdc25b, Frat2, Cd55, Anxa5, Itgax, Cdc42bpg, Rdh12,
Oard1, Klk1, Gm11346, Gm8615, Gcsam, Fosb, Pde2a, Stmn1, H2az2, Csrp2, Phpt1, Rassf6, Klhl14, 2610306M01Rik, Myadm, 2610008E11Rik, Tsc22d1, Rhob, Cep19, Ssna1, Ift20, Lrrc8c, Arl6ip5, Klrd1, S100a13,
Zhx2, Siglech, Dhrs3, Slc36a4, Slpi, Neat1, LOC100504348, Capns1, Gadd45g, Smpdl3a, Pglyrp1, Gprc5b, Acot9, Ctsh, 1810010H24Rik, Flna, H2ax, Mki67, H2bc21, Wfdc17, Gpx1, Csf2rb2, Lgalsl, Supt4b, Crisp3,
2010004M13Rik, Emp3, AI504432, Piezo1, Acyp1, Rab33b, Cd209d, Prelid3b, Ifi27, B330016D10Rik, Ighg1, Gadd45a, Agl, Xkrx, Lppos, 4930426D05Rik, Myo1g, Pcif1, AI448984, Atp1b1, Gmfg, Trpv2, Dpm3, Aldh6a1, Acot10,
Cox7a2l, Myo1f, Pira2, Eml3, Pacs1, Klf2, 2010320M18Rik, H4c3, Bpifa2, Cdh1, Unc13d, Ccnb2, Hhex, Zmat3, Polr3gl, Igsf8, Crip3, Cd68, Ppm1m, Smim5, 4732423E21Rik, H1f2, Gltp, Cnksr3, Sbk1,
Shcbp1, Ccpg1, Ehbp1l1, Bicra, Hmgb2, Ndc80, Gabarapl1, Sgk1, Prmt2, Lactb, Dynlt1a, Tcp11l2, 1110018F16Rik, Pcp4, Ap1m2, C79468, Atg16l2, Rgs13, Hsd17b10, Tuba1a, Slc16a7, Lgals3, Upb1, Klra17, Phlda1,
Zfp810, Ank, Vat1, Antxr2, Uqcc5, 4833438C02Rik, Arrb1, Prkaca, Acadvl, Clec10a, Pink1, Selplg, Ccdc112, 4930532J02Rik, 5031439G07Rik, Map2k6, Alox5ap, Znrd2, Klk1b27, Tdp2, Spns2, Grap, Gmnn, Ccdc28b, Gpr155,
Fyb1, S1pr4, Hpse, Rasa3, B930098A02Rik, Pcmtd2, Rrm2, Gpr137b, Cpt1a, Btd, Il4i1b, Fos, Appl2, Cmas, C9orf72, Sptssa, Jchain, Rgs1, Tyrobp, Scarb1, Ppp1r8, Higd1c, S1pr2, Abca7, Neil1,
Chdh, Ttyh3, Tubb2b, Hexb, E330020D12Rik, Fmnl2, Mical1, Igip, Gm14434, Rps6ka5, Pirb, Tmem163, Vamp8, Gad1, Selenop, Gsn

Set: influenza_mouse_B cell_GSE3203_microbe:297
Study: GSE3203
